# AC-40-KV26_1uM

Organism: Homo sapiens
Source: Harmonizome dataset NIBR DRUG-seq U2OS MoA Box Gene Expression Profiles
Set type: drug perturbation
Association: gene-drug perturbation associations by differential expression of gene following drug perturbation
Measurement: gene expression by RNA-seq

Dose=1uM, Felodipine, Calcium Channel Blockers targeting CACNA1C, CACNA1D, CACNA1S, CACNA1A, CACNA1E, CACNB1, CACNB4, CACNG1 (Novartis, 3333)

Increased expression (90):
LSM7, PHPT1, RPL35, RPS11, MYL2, C19orf33, GNAS, FAU, RPS4X, TRMT112, RPL18A, COX5B, VPS28, PFDN5, NOSIP, UBA52, COX6B1, LGALS1, RPS15, CRYAB, SNRPD2, RPLP2, RPL28, SSR4, YIF1B,
RPS9, ELOB, GUK1, RPS5, TMEM160, SCAND1, LAMTOR4, UQCRQ, PRDX5, HMOX1, NDUFB7, RPLP1, UQCR11, KRT18, RPS29, TMSB10, RPS19, NDUFA11, MYL12B, CENPX, ZNHIT1, RPL18, UBC, NAA38, RABAC1,
MZT2B, RPL41, ATP6V0B, RPS13, CISD3, SELENOW, POLR2L, COX7C, GAPDH, SERF2, GPAA1, MRPL41, RPS16, RPS21, IFI27L2, MVP, TNNI3, MRPL13, BLOC1S1, HDAC5, SNRPB2, CD63, DDTL, HEBP1, FES,
CHURC1-FNTB, RSL24D1, PDXK, NDUFS8, APRT, SIGIRR, ROMO1, RPL37, RPS15A, MTLN, NDUFS7, NDUFB11, COX6A1, RHOC, TIMP1

Decreased expression (8):
- COL1A1 (collagen type I alpha 1 chain)
- MAGEA4 (MAGE family member A4)
- PTMA (prothymosin alpha)
- TXNDC5 (thioredoxin domain containing 5)
- FKBP5 (FKBP prolyl isomerase 5)
- PRPF4 (pre-mRNA splicing tri-snRNP complex factor PRPF4)
- CBX1 (chromobox 1)
- GTF3C2 (general transcription factor IIIC subunit 2)

Link: https://pubchem.ncbi.nlm.nih.gov/compound/3333
